Organism: Homo sapiens
Source: Harmonizome dataset Tahoe Therapeutics Tahoe 100M Perturbation Atlas
Set type: drug perturbation
Association: gene-drug perturbation associations by differential expression of gene following drug perturbation
Measurement: gene expression by RNA-seq

Increased expression (100):
MT2A, B2M, FMNL2, SOD2, SDC4, CD44, ANXA2, NAMPT, CADM1, UGCG, IGFBP7, PLAUR, SPAG9, FNDC3B, RTN4, HIP1, KMT2E, ANKRD11, KCNMA1, ZBTB20, NAV2, POLR2A, ZNF292, TMEM165, ABI1,
ECE1, HIVEP2, NFKBIZ, H3-3B, PTN, RLF, RNF145, PRRC2C, ARRDC3, MARCHF7, FAM13A, S100A6, CLEC1B, ARID4B, PPP3CC, RUNX1, RBFOX2, MATR3, NEDD4L, AVL9, ANLN, KIF1B, UPP1, GOLGA4, RPS12,
FNDC3A, RNF24, SYNJ2, ADNP, MAP3K13, PCM1, SPTBN1, ARL6IP1, LGALS1, HIF1A, SPARC, TAF15, WTAP, ACBD3, TRA2A, EIF1, FTL, TNRC6A, TNIP1, UBE2E2, ITM2B, AMPD3, RAB8B, DENND5A, KDM5B,
VCAM1, TMEM39A, FLOT1, RINT1, USP9Y, CALM2, CALCOCO2, GPRC5A, VPS41, ERO1A, RBPJ, BIRC3, WASF2, CCNI, ELL2, HIBCH, FNBP4, PIK3R1, HPCAL1, USP33, CEP170, TNPO3, UBE2H, RACK1, FNBP1L

Decreased expression (100):
- IGFBP3 (insulin like growth factor binding protein 3)
- COL6A3 (collagen type VI alpha 3 chain)
- TIMP3 (TIMP metallopeptidase inhibitor 3)
- CDH13 (cadherin 13)
- FN1 (fibronectin 1)
- HSP90B1 (heat shock protein 90 beta family member 1)
- TGFBI (transforming growth factor beta induced)
- COL6A1 (collagen type VI alpha 1 chain)
- VCL (vinculin)
- IL6 (interleukin 6)
- HSPA5 (heat shock protein family A (Hsp70) member 5)
- CXCL8 (C-X-C motif chemokine ligand 8)
- GBE1 (1,4-alpha-glucan branching enzyme 1)
- VEGFC (vascular endothelial growth factor C)
- EGFR (epidermal growth factor receptor)
- TRIO (trio Rho guanine nucleotide exchange factor)
- COL5A1 (collagen type V alpha 1 chain)
- NAV1 (neuron navigator 1)
- BIRC6 (baculoviral IAP repeat containing 6)
- RASAL2 (RAS protein activator like 2)
- PLOD2 (procollagen-lysine,2-oxoglutarate 5-dioxygenase 2)
- SERPINE1 (serpin family E member 1)
- F3 (coagulation factor III, tissue factor)
- TMEM158 (transmembrane protein 158)
- LOX (lysyl oxidase)
- ROBO1 (roundabout guidance receptor 1)
- GFPT1 (glutamine--fructose-6-phosphate transaminase 1)
- ACTG1 (actin gamma 1)
- EFNA5 (ephrin A5)
- AKAP12 (A-kinase anchoring protein 12)
- RAI14 (retinoic acid induced 14)
- RRBP1 (ribosome binding protein 1)
- POTEF (POTE ankyrin domain family member F)
- SEMA5A (semaphorin 5A)
- PSD3 (pleckstrin and Sec7 domain containing 3)
- COL7A1 (collagen type VII alpha 1 chain)
- PRKCA (protein kinase C alpha)
- PHLDA1 (pleckstrin homology like domain family A member 1)
- TANC2 (tetratricopeptide repeat, ankyrin repeat and coiled-coil containing 2)
- PDE4D (phosphodiesterase 4D)
- SEC24D (SEC24 homolog D, COPII component)
- STARD13 (StAR related lipid transfer domain containing 13)
- HDLBP (high density lipoprotein binding protein)
- TFPI (tissue factor pathway inhibitor)
- GLIS3 (GLIS family zinc finger 3)
- ZSWIM6 (zinc finger SWIM-type containing 6)
- NABP1 (nucleic acid binding protein 1)
- SERPINE2 (serpin family E member 2)
- LOXL2 (lysyl oxidase like 2)
- EXOC4 (exocyst complex component 4)
- VEGFA (vascular endothelial growth factor A)
- HIPK2 (homeodomain interacting protein kinase 2)
- LIMS1 (LIM zinc finger domain containing 1)
- COL1A1 (collagen type I alpha 1 chain)
- PDIA4 (protein disulfide isomerase family A member 4)
- GNB1 (G protein subunit beta 1)
- DST (dystonin)
- FNIP1 (folliculin interacting protein 1)
- NALF1 (NALCN channel auxiliary factor 1)
- ATXN1 (ataxin 1)
- ZFAND3 (zinc finger AN1-type containing 3)
- HERPUD1 (homocysteine inducible ER protein with ubiquitin like domain 1)
- NBAS (NBAS subunit of NRZ tethering complex)
- GRIK5 (glutamate ionotropic receptor kainate type subunit 5)
- PDLIM5 (PDZ and LIM domain 5)
- INHBA (inhibin subunit beta A)
- NECTIN3 (nectin cell adhesion molecule 3)
- SMYD3 (SET and MYND domain containing 3)
- COL6A2 (collagen type VI alpha 2 chain)
- TRPC4AP (transient receptor potential cation channel subfamily C member 4 associated protein)
- COL5A2 (collagen type V alpha 2 chain)
- ALK (ALK receptor tyrosine kinase)
- MAP1B (microtubule associated protein 1B)
- AKT3 (AKT serine/threonine kinase 3)
- ALG11 (ALG11 alpha-1,2-mannosyltransferase)
- COG6 (component of oligomeric golgi complex 6)
- HNRNPC (heterogeneous nuclear ribonucleoprotein C)
- PDXDC1 (pyridoxal dependent decarboxylase domain containing 1)
- MYO9A (myosin IXA)
- SEC24A (SEC24 homolog A, COPII component)
- FBN1 (fibrillin 1)
- APBB2 (amyloid beta precursor protein binding family B member 2)
- INTS6 (integrator complex subunit 6)
- SLC8A1 (solute carrier family 8 member A1)
- EXT1 (exostosin glycosyltransferase 1)
- ATM (ATM serine/threonine kinase)
- HM13 (histocompatibility minor 13)
- TMED9 (transmembrane p24 trafficking protein 9)
- SIPA1L3 (signal induced proliferation associated 1 like 3)
- ZCCHC7 (zinc finger CCHC-type containing 7)
- IARS1 (isoleucyl-tRNA synthetase 1)
- LCOR (ligand dependent nuclear receptor corepressor)
- ADAMTS6 (ADAM metallopeptidase with thrombospondin type 1 motif 6)
- SETBP1 (SET binding protein 1)
- FUS (FUS DNA/RNA binding protein)
- KYNU (kynureninase)
- SLC6A8 (solute carrier family 6 member 8)
- FLNA (filamin A)
- ASCC3 (activating signal cointegrator 1 complex subunit 3)
- MYOF (myoferlin)

Gene list: Ralimetinib dimesylate_SW 1088
Ralimetinib dimesylate perturbation in SW 1088 cell line (Tahoe Therapeutics)
